# probenecid-4185

Organism: Homo sapiens
Source: Harmonizome dataset CMAP Signatures of Differentially Expressed Genes for Small Molecules
Set type: small molecule perturbation
Association: gene-small molecule associations by differential expression of gene following small molecule perturbation
Measurement: gene expression by microarray

Increased expression (100):
- IFITM1 (interferon induced transmembrane protein 1)
- PRKCB (protein kinase C beta)
- APOBEC3G (apolipoprotein B mRNA editing enzyme catalytic subunit 3G)
- AHCYL1 (adenosylhomocysteinase like 1)
- GLB1L (galactosidase beta 1 like)
- HBS1L (HBS1 like translational GTPase)
- TAS2R10 (taste 2 receptor member 10)
- ANTXR1 (ANTXR cell adhesion molecule 1)
- NTRK2 (neurotrophic receptor tyrosine kinase 2)
- CCDC71 (coiled-coil domain containing 71)
- ATG10 (autophagy related 10)
- LRRC8B (leucine rich repeat containing 8 VRAC subunit B)
- NAV3 (neuron navigator 3)
- IRF4 (interferon regulatory factor 4)
- C1S (complement C1s)
- SDHB (succinate dehydrogenase complex iron sulfur subunit B)
- EFR3B (EFR3 homolog B)
- BTG2 (BTG anti-proliferation factor 2)
- NFRKB (nuclear factor related to kappaB binding protein)
- DNAJB12 (DnaJ heat shock protein family (Hsp40) member B12)
- STON1 (stonin 1)
- MNMIP1 (manchette microtubule inner protein 1)
- MAPK11 (mitogen-activated protein kinase 11)
- LRP4 (LDL receptor related protein 4)
- TNIK (TRAF2 and NCK interacting kinase)
- COL6A1 (collagen type VI alpha 1 chain)
- RPS14 (ribosomal protein S14)
- DEFA4 (defensin alpha 4)
- SND1-IT1 (SND1 intronic transcript 1)
- NR1H4 (nuclear receptor subfamily 1 group H member 4)
- MINDY1 (MINDY lysine 48 deubiquitinase 1)
- LAMP1 (lysosome associated membrane protein 1)
- TTLL4 (tubulin tyrosine ligase like 4)
- ZMYM5 (zinc finger MYM-type containing 5)
- GNG7 (G protein subunit gamma 7)
- ACSBG1 (acyl-CoA synthetase bubblegum family member 1)
- BCAP29 (B cell receptor associated protein 29)
- TLE4 (TLE family member 4, transcriptional corepressor)
- KYNU (kynureninase)
- IL18R1 (interleukin 18 receptor 1)
- GK3 (glycerol kinase 3)
- BTD (biotinidase)
- SUGP1 (SURP and G-patch domain containing 1)
- MYL10 (myosin light chain 10)
- BCHE (butyrylcholinesterase)
- GYG2 (glycogenin 2)
- RO60 (Ro60, Y RNA binding protein)
- ALDOB (aldolase, fructose-bisphosphate B)
- DNAJC24 (DnaJ heat shock protein family (Hsp40) member C24)
- TNS1 (tensin 1)
- DZIP1 (DAZ interacting zinc finger protein 1)
- GPR17 (G protein-coupled receptor 17)
- ZNF536 (zinc finger protein 536)
- RXRB (retinoid X receptor beta)
- CCDC186 (coiled-coil domain containing 186)
- SERPINB9 (serpin family B member 9)
- FASTKD4 (FASTK mitochondrial RNA regulator 4)
- CD34 (CD34 molecule)
- UBE2B (ubiquitin conjugating enzyme E2 B)
- ZNF614 (zinc finger protein 614)
- NSD2 (nuclear receptor binding SET domain protein 2)
- PLEKHG3 (pleckstrin homology and RhoGEF domain containing G3)
- PRDM2 (PR/SET domain 2)
- CYTH4 (cytohesin 4)
- CRAT (carnitine O-acetyltransferase)
- ADA (adenosine deaminase)
- ZC2HC1C (zinc finger C2HC-type containing 1C)
- HROB (homologous recombination factor with OB-fold)
- CES3 (carboxylesterase 3)
- CACNA2D1 (calcium voltage-gated channel auxiliary subunit alpha2delta 1)
- CYP2A6 (cytochrome P450 family 2 subfamily A member 6)
- ATP11A (ATPase phospholipid transporting 11A)
- ENPP2 (ectonucleotide pyrophosphatase/phosphodiesterase 2)
- FLVCR2 (FLVCR choline and putative heme transporter 2)
- DNAJA4 (DnaJ heat shock protein family (Hsp40) member A4)
- SOS2 (SOS Ras/Rho guanine nucleotide exchange factor 2)
- NFKBIL1 (NFKB inhibitor like 1)
- ICOSLG (inducible T cell costimulator ligand)
- ATXN7L1 (ataxin 7 like 1)
- PTPRU (protein tyrosine phosphatase receptor type U)
- SMO (smoothened, frizzled class receptor)
- IPPK (inositol-pentakisphosphate 2-kinase)
- NAAA (N-acylethanolamine acid amidase)
- RAB36 (RAB36, member RAS oncogene family)
- FGF7 (fibroblast growth factor 7)
- KCTD14 (potassium channel tetramerization domain containing 14)
- FRMD4B (FERM domain containing 4B)
- NEURL1 (neuralized E3 ubiquitin protein ligase 1)
- MCHR1 (melanin concentrating hormone receptor 1)
- COQ7 (coenzyme Q7, hydroxylase)
- WWP2 (WW domain containing E3 ubiquitin protein ligase 2)
- PALMD (palmdelphin)
- CEACAM7 (CEA cell adhesion molecule 7)
- DHRS2 (dehydrogenase/reductase 2)
- CRYGD (crystallin gamma D)
- ZNF609 (zinc finger protein 609)
- SCARB1 (scavenger receptor class B member 1)
- MYL4 (myosin light chain 4)
- ACOT11 (acyl-CoA thioesterase 11)
- ZBTB20 (zinc finger and BTB domain containing 20)

Decreased expression (97):
- ZNF749 (zinc finger protein 749)
- CCDC198 (coiled-coil domain containing 198)
- MYO1D (myosin ID)
- BTF3P12 (basic transcription factor 3 pseudogene 12)
- FAM110B (family with sequence similarity 110 member B)
- OSBP2 (oxysterol binding protein 2)
- MTSS2 (MTSS I-BAR domain containing 2)
- ODF2 (outer dense fiber of sperm tails 2)
- STEAP4 (STEAP4 metalloreductase)
- ADAM2 (ADAM metallopeptidase domain 2)
- TPCN1 (two pore segment channel 1)
- IRF9 (interferon regulatory factor 9)
- UBQLN4 (ubiquilin 4)
- GSTA3 (glutathione S-transferase alpha 3)
- FRMPD1 (FERM and PDZ domain containing 1)
- TNRC6B (trinucleotide repeat containing adaptor 6B)
- CBLIF (cobalamin binding intrinsic factor)
- EBF2 (EBF transcription factor 2)
- NTSR1 (neurotensin receptor 1)
- CRYGC (crystallin gamma C)
- ARPIN (actin related protein 2/3 complex inhibitor)
- CSGALNACT1 (chondroitin sulfate N-acetylgalactosaminyltransferase 1)
- KRT86 (keratin 86)
- LPAR4 (lysophosphatidic acid receptor 4)
- OR2F1 (olfactory receptor family 2 subfamily F member 1)
- NBEAL2 (neurobeachin like 2)
- ARHGEF26 (Rho guanine nucleotide exchange factor 26)
- RSPH14 (radial spoke head 14 homolog)
- CBX8 (chromobox 8)
- VASP (vasodilator stimulated phosphoprotein)
- TRAF2 (TNF receptor associated factor 2)
- GTF2A1 (general transcription factor IIA subunit 1)
- SOX21 (SRY-box transcription factor 21)
- LY6D (lymphocyte antigen 6 family member D)
- MGP (matrix Gla protein)
- NACA2 (nascent polypeptide associated complex subunit alpha 2)
- KANSL3 (KAT8 regulatory NSL complex subunit 3)
- MTA2 (metastasis associated 1 family member 2)
- AP1G2 (adaptor related protein complex 1 subunit gamma 2)
- TTLL1 (TTL family tubulin polyglutamylase complex subunit L1)
- VGLL3 (vestigial like family member 3)
- RASSF8 (Ras association domain family member 8)
- B3GNT3 (UDP-GlcNAc:betaGal beta-1,3-N-acetylglucosaminyltransferase 3)
- TMEM212 (transmembrane protein 212)
- SLC37A1 (solute carrier family 37 member 1)
- CNN1 (calponin 1)
- SCIN (scinderin)
- RUNX1-IT1 (RUNX1 intronic transcript 1)
- PRSS53 (serine protease 53)
- MYO1F (myosin IF)
- GLS2 (glutaminase 2)
- CORT (cortistatin)
- ORAI3 (ORAI calcium release-activated calcium modulator 3)
- C22orf46P (chromosome 22 open reading frame 46, pseudogene)
- PDE6C (phosphodiesterase 6C)
- H2AC14 (H2A clustered histone 14)
- MBL1P (mannose binding lectin 1, pseudogene)
- LIME1 (Lck interacting transmembrane adaptor 1)
- TBC1D17 (TBC1 domain family member 17)
- SLC9A2 (solute carrier family 9 member A2)
- FRS3 (fibroblast growth factor receptor substrate 3)
- MXRA8 (matrix remodeling associated 8)
- APLP1 (amyloid beta precursor like protein 1)
- KRT8P12 (keratin 8 pseudogene 12)
- MYOZ3 (myozenin 3)
- PPP2R3B (protein phosphatase 2 regulatory subunit B''beta)
- IBA57 (iron-sulfur cluster assembly factor IBA57)
- SPTBN2 (spectrin beta, non-erythrocytic 2)
- FLJ21369
- DSPP (dentin sialophosphoprotein)
- NINJ1 (ninjurin 1)
- SPATA1 (spermatogenesis associated 1)
- RPP25 (ribonuclease P/MRP subunit p25)
- ACE (angiotensin I converting enzyme)
- KRT20 (keratin 20)
- ARRB2 (arrestin beta 2)
- ITGB7 (integrin subunit beta 7)
- TINF2 (TERF1 interacting nuclear factor 2)
- C8A (complement C8 alpha chain)
- IFT140 (intraflagellar transport 140)
- CASS4 (Cas scaffold protein family member 4)
- RAPSN (receptor associated protein of the synapse)
- TLN1 (talin 1)
- PRB3 (proline rich protein BstNI subfamily 3)
- ZCWPW1 (zinc finger CW-type and PWWP domain containing 1)
- GTF3C5 (general transcription factor IIIC subunit 5)
- CIAO3 (cytosolic iron-sulfur assembly component 3)
- LRRK1 (leucine rich repeat kinase 1)
- ARHGEF16 (Rho guanine nucleotide exchange factor 16)
- FLT4 (fms related receptor tyrosine kinase 4)
- CISH (cytokine inducible SH2 containing protein)
- CD70 (CD70 molecule)
- ADAM23 (ADAM metallopeptidase domain 23)
- CLTCL1 (clathrin heavy chain like 1)
- TMPRSS4 (transmembrane serine protease 4)
- VGF (VGF nerve growth factor inducible)
- FKBP5 (FKBP prolyl isomerase 5)
